Set: CPC015 HT29 6H-prednicarbate-10.0
Species: Homo sapiens
Database: Enrichr library LINCS L1000 Chem Pert
Set type: genes differentially expressed after treatment with a drug or compound
Resource: https://clue.io/

Up-regulated or higher (74):
AASS, ADGRG1, AHCYL2, ALG12, ARHGEF4, C5, CAST, CCDC30, CCND2, CD4, CDH3, CFLAR, CHAC1, CLCNKB, CTSE, CXCR4, DBI, DENND3, DICER1, DNMT3A, DUSP7, EI24, FBXO24, FERMT2, FOXC2,
FOXI1, FSD1, GPATCH8, HMGA2, HUS1, IER3, IGF1R, IGFALS, IL22RA1, IL6ST, INF2, INTS9, IQGAP1, IQSEC3, ITGB1BP1, ITIH3, ITPR1, IVD, KAT7, KCND3, KCNK15, KDELR2, KHDRBS3, KIF17, KLF9,
KNG1, KRT84, KTN1, LAMP2, LHCGR, MEIS3P1, MOCS2, MPZL1, NBR1, NCR1, NR0B2, OR2J3, PGAM1, PGGT1B, PLEKHH3, PLIN3, PPP1R7, PRPF18, RTN3, TM6SF1, TRPM3, YIF1B, ZNF493, ZWINT

Down-regulated or lower (45):
- ADRB3 (adrenoceptor beta 3)
- AKR1C1 (aldo-keto reductase family 1 member C1)
- AP1M2 (adaptor related protein complex 1 subunit mu 2)
- APOC4 (apolipoprotein C4)
- AQP1 (aquaporin 1 (Colton blood group))
- ARHGAP35 (Rho GTPase activating protein 35)
- ARID3B (AT-rich interaction domain 3B)
- ARL2BP (ARF like GTPase 2 binding protein)
- ASGR2 (asialoglycoprotein receptor 2)
- ATP6V0A2 (ATPase H+ transporting V0 subunit a2)
- ATRX (ATRX chromatin remodeler)
- ATXN7L1 (ataxin 7 like 1)
- BAHD1 (bromo adjacent homology domain containing 1)
- BCL2 (BCL2 apoptosis regulator)
- CADM4 (cell adhesion molecule 4)
- CALML4 (calmodulin like 4)
- CBL (Cbl proto-oncogene)
- CCDC33 (coiled-coil domain containing 33)
- CCDC40 (coiled-coil domain 40 molecular ruler complex subunit)
- CHCHD7 (coiled-coil-helix-coiled-coil-helix domain containing 7)
- CHKA (choline kinase alpha)
- CIB2 (calcium and integrin binding family member 2)
- CLDN7 (claudin 7)
- CXCL13 (C-X-C motif chemokine ligand 13)
- DERA (deoxyribose-phosphate aldolase)
- DHRS2 (dehydrogenase/reductase 2)
- DKK3 (dickkopf Wnt signaling pathway inhibitor 3)
- DNAJC4 (DnaJ heat shock protein family (Hsp40) member C4)
- DPY19L2P2 (DPY19L2 pseudogene 2)
- EEF1D (eukaryotic translation elongation factor 1 delta)
- GABRA4 (gamma-aminobutyric acid type A receptor subunit alpha4)
- GATA3 (GATA binding protein 3)
- HCG4B (HLA complex group 4B)
- HLF (HLF transcription factor, PAR bZIP family member)
- HLTF (helicase like transcription factor)
- ICA1 (islet cell autoantigen 1)
- ITFG1 (integrin alpha FG-GAP repeat containing 1)
- LPGAT1 (lysophosphatidylglycerol acyltransferase 1)
- PKLR (pyruvate kinase L/R)
- RAB27A (RAB27A, member RAS oncogene family)
- SLC2A6 (solute carrier family 2 member 6)
- SPX (spexin hormone)
- UBE3B (ubiquitin protein ligase E3B)
- ZNF862 (zinc finger protein 862)
- ZNF91 (zinc finger protein 91)
